# Wt Versus Heb Hescs GSE100417 1

Organism: Homo sapiens
Source: Enrichr library RNAseq Automatic GEO Signatures Human
Set type: genes differentially expressed between conditions of a GEO RNA-seq study

Up-regulated or higher (250):
ABHD17A, ABLIM3, AC012512.1, AC108463.2, ADAMTS10, ADAMTS15, ADGRG5, ADM, AGRN, AHSG, AL078584.1, ALG1L6P, ALPK3, ALPL, AMDHD2, AMH, ANGPTL2, ANKRD24, ANKRD33B, ANO9, ANXA1, APOE, ARC, ARHGAP23, AXL,
BCAM, BCAR1, BDNF, BMERB1, BTBD17, C16orf89, CABLES1, CAPN6, CD248, CDH13, CEND1, CES1, CFAP46, CH17-296N19.1, CICP14, CILP2, CITED2, CLCN7, CLDN19, CLRN1, COL12A1, COL16A1, COL18A1, COL1A1, CORO1A,
CPNE7, CPT1C, CRB2, CSDC2, CTC-281F24.5, CTNND2, CXCL14, CYP2S1, DAGLA, DAZL, DBNL, DGKK, DOK3, DPEP3, DPY19L2P4, DRC11, DYRK1B, EBI3, EMILIN1, EMP3, EPHB6, EPN1, ERBB2, FAM86B1, FAM86DP,
FAM86EP, FBRSL1, FCGBP, FETUB, FGD3, FHOD3, FLNC, FXYD6, GAL3ST3, GCNT4, GDPD5, GGT1, GNB1L, GPR162, GPRC5C, GPRIN2, GPSM1, GRPR, GSDMD, H1-1, HAPLN4, HELZ2, HPD, HTR1A, IGFBP6,
IGSF9, IKBKE, INHBA, IP6K3, IRS4, ISL1, JADE2, JPH4, KIF21B, KIF7, KLHDC7A, KLHL25, KLRG2, KREMEN2, LAMB2, LCTL, LFNG, LHFPL6, LIMCH1, LMNA, LRPAP1, LRRC4B, LSR, MAGEA2, MAP1A,
MAP1S, MAP3K5, MBD3, MED15, MEIS3, MEIS3P2, MFGE8, MINDY4, MLPH, MRGPRF, MROH5, MUC12, MXRA8, MYL9, MYOF, NCKAP5L, NCLN, NEBL, NECTIN1, NOVA2, NPAS1, NRXN2, NUDT8, OGFOD3, OGG1,
OTX2, PALM2AKAP2, PARVG, PCDH10, PCOLCE, PDE6B, PDGFRB, PDLIM2, PIP5K1C, PKDCC, PKP1, PLCL2, PLEKHB1, PLEKHG4, PLIN4, PLXNA4, PLXNB2, PLXNB3, PM20D2, PMS2P10, POLR3H, POTEF, PRDM11, PRICKLE2, PRKCB,
PUS1, RAVER1, RBPJL, RGL1, RGS5, RIPOR2, RNASEK-C17orf49, RP11-1212A22.1, RP11-1275J23.3, RP11-274B21.3, RP11-32B5.1, RP11-75L1.2, RP11-958N24.1, RP11-958N24.2, RP11-989E6.13, RTEL1-TNFRSF6B, SACK1H, SCG2, SEMA4A, SERPINB3, SERPINE1, SEZ6, SIPA1L3, SLC12A7, SLC12A9,
SLC17A9, SLC2A6, SLC38A10, SLC49A3, SLC4A3, SLC6A8, SNPH, SNX15, SNX19P3, SORBS2, SPEF1, SPHK2, SPPL2B, ST8SIA3, SYT3, SYTL2, THEM6, TM4SF1, TM4SF18, TMC1, TMEM179, TMEM201, TNFRSF8, TNNT2, TP53I11,
TPM1, TPSG1, TRIM14, TRIM22, TRIM46, TRIM54, TRPC4, UBBP4, UHRF1, UPK3B, VASN, VAT1L, VGF, VIM, VWA1, WDR4, WDR81, WFS1, ZC3H4, ZDHHC8, ZFP41, ZMYND8, ZNF280B, ZNF300, ZNF423

Down-regulated or lower (250):
CCDC186, WNT3, B3GNT5, SLC25A5P4, GXYLT1P3, MCC, IRX4, IL13RA1, YOD1, PRR15, KCNJ5-AS1, RCAN3, EEIG2, ZNF823, LAMB1, OTUD1, GDA, SGPP1, PI15, ZIC4, EBF2, CCDC152, STOX2, SP8, GNAL,
P2RY1, TRPS1, FGF8, BMP7, SLC16A12, FKBP14, CCNG2, B2M, HHEX, VAV3, FRRS1, HOXB13, CCDC50, GOLT1B, TBX5, TMEM123, SLC1A3, NKX1-2, HAO2, TNFSF11, CPT1A, RP11-313J2.1, BP-21264C1.1, TCF12, KCNH7,
SKOR2, BAZ1A, ARHGAP21, EIF2AK3, RP11-500M8.7, TSPAN13, NTS, NIN, TLX1, PAX5, RBM46, WNT5A, PIK3R1, INSIG1, DDX60, SMIM14, RHOU, LMO7, ZNF681, GDF3, ARHGEF6, F2RL1, TSHZ1, TMEM39A, FBLN5,
PXK, TAOK3, ANXA2R, CDKN1C, PLBD1, ATXN1, NNAT, HS3ST3B1, ZNF516, KAZALD1, RP11-701B6.1, DHX32, SCNN1B, PMAIP1, ZNF675, POU3F4, USP53, NELL1, UTRN, ONECUT1, ZIC1, FOXC1, CPO, NIPA1, C4orf51,
PDE5A, TBL2, TSPAN6, CTBS, LHX1, PCDHAC2, EPOP, IER3, CTD-2132N18.3, GUCY1B1, BARX1, CHD3, SALL3, TUBE1, PRAC2, NFIA, RPL36AP53, LURAP1L, TES, ZNF849P, GPR50, THRB, VAMP4, CDS1, SHISAL2B,
ZYG11A, ZNF876P, TNMD, DHRS7, SHISA3, UFL1, SLC2A13, NMU, SLC16A2, SNX18P12, WDR72, SRPX2, ADAM9, CD1D, EFNB2, SLC4A7, CDA, MIXL1, ADAMTS3, IQGAP2, AJAP1, KLHL14, EBF3, ZGRF1, SNTG1,
HEY1, UGCG, EFEMP1, TBX1, MFAP3L, GATA2, ZNF518B, BCHE, SULF1, WNT8A, TMEM263, SC5D, HSD17B11, CBR3, ATRNL1, FOXL1, PKP4P1, SACM1L, MSMO1, NR5A2, NETO1, HPGD, BTLA, IPMK, ANGPT1,
CTD-2207O23.3, LRAT, NPFFR2, FOXB1, HSD17B12, PBX3, C22orf42, AMIGO2, PTPRB, PPP3CA, DIPK2A, AQP4, ID2, GDF7, GPC6, XIRP2, DTHD1, GALNT10, CRYBG3, TGFB2, ZNF254, PMEPA1, SERTAD4, CDK6, F11R,
TFAP2C, SOCS2, ARRDC3, ZNF492, RP11-393K19.1, CD48, PROM1, PTGR3, STMN2, SEMA3C, NODAL, PHLDB2, PRAC1, DPY19L1, RAB12, GLB1L3, GRIK3, ITM2A, RBMS3, FBP1, PDZD8, CTSK, PYGL, RP11-241F15.1, ECEL1,
ITGA9, TBL1XR1, DSP, SMARCA2, GALNT3, NEFL, SENP7, PITX2, C10orf90, TTC39B, BBX, STK17B, RP11-255H23.2, TBC1D23, LDLRAD4, RHOBTB3, ELAVL2, SRGAP2C, SETD7, MYSM1, MAP3K8, AC136352.3, DMTN, ZBTB10, HOXB3

Study: GSE100417
